Organism: Homo sapiens
Source: Harmonizome dataset LINCS L1000 CMAP Signatures of Differentially Expressed Genes for Small Molecules
Set type: small molecule perturbation
Association: gene-small molecule associations by differential expression of gene following small molecule perturbation
Measurement: gene expression by L1000 assay

Increased expression (56):
- PTX3 (pentraxin 3)
- FOSB (FosB proto-oncogene, AP-1 transcription factor subunit)
- CD44 (CD44 molecule (IN blood group))
- HSD17B11 (hydroxysteroid 17-beta dehydrogenase 11)
- ATF3 (activating transcription factor 3)
- JUN (Jun proto-oncogene, AP-1 transcription factor subunit)
- EGR3 (early growth response 3)
- 1060P11.3
- PHLDA1 (pleckstrin homology like domain family A member 1)
- S100P (S100 calcium binding protein P)
- CFI (complement factor I)
- H2AC6 (H2A clustered histone 6)
- SFRP4 (secreted frizzled related protein 4)
- H1-0 (H1.0 linker histone)
- DCN (decorin)
- PTGS2 (prostaglandin-endoperoxide synthase 2)
- TFPI (tissue factor pathway inhibitor)
- ERBB3 (erb-b2 receptor tyrosine kinase 3)
- DUSP4 (dual specificity phosphatase 4)
- IER3 (immediate early response 3)
- MAFF (MAF bZIP transcription factor F)
- F13A1 (coagulation factor XIII A chain)
- PTGS1 (prostaglandin-endoperoxide synthase 1)
- CCNG2 (cyclin G2)
- TXNIP (thioredoxin interacting protein)
- DAZAP2 (DAZ associated protein 2)
- IGF2BP3 (insulin like growth factor 2 mRNA binding protein 3)
- AQP1 (aquaporin 1 (Colton blood group))
- KLF6 (KLF transcription factor 6)
- EPCAM (epithelial cell adhesion molecule)
- HOXA5 (homeobox A5)
- H2BC4 (H2B clustered histone 4)
- F2RL1 (F2R like trypsin receptor 1)
- HOXC6 (homeobox C6)
- DUSP6 (dual specificity phosphatase 6)
- RNASE1 (ribonuclease A family member 1, pancreatic)
- DCLK1 (doublecortin like kinase 1)
- KLF4 (KLF transcription factor 4)
- MBNL2 (muscleblind like splicing regulator 2)
- GARRE1 (granule associated Rac and RHOG effector 1)
- RAPGEF5 (Rap guanine nucleotide exchange factor 5)
- CLEC2B (C-type lectin domain family 2 member B)
- HOPX (HOP homeobox)
- TACSTD2 (tumor associated calcium signal transducer 2)
- TIPARP (TCDD inducible poly(ADP-ribose) polymerase)
- ARID4B (AT-rich interaction domain 4B)
- HAL (histidine ammonia-lyase)
- IFITM1 (interferon induced transmembrane protein 1)
- TCIM (transcriptional and immune response regulator)
- MDK (midkine)
- WT1 (WT1 transcription factor)
- CDKN1A (cyclin dependent kinase inhibitor 1A)
- ZFPM2 (zinc finger protein, FOG family member 2)
- HOXD1 (homeobox D1)
- NR4A2 (nuclear receptor subfamily 4 group A member 2)
- RIOK3 (RIO kinase 3)

Decreased expression (47):
PDE4DIP, KRT4, TNFAIP8, DDIT4, SLC5A6, PEG10, PRKCB, KRT14, CRNN, SLC7A5, TWIST1, KRT5, SERPINB3, PGAM1, THAP11, S100A8, DNAJB1, CXCL9, BEX1, EMP3, CNN3, AP1S2, S100A2, TSKU, CDC25A,
ECM1, GAS1, S100A9, B3GNT1, NRCAM, CALD1, KRT17, GPC4, TLE1, SLC39A14, CD24, FGFR4, NEBL, ATP6V1D, AHCYL1, DEFB1, CTSZ, CXCL13, GSPT1, METRN, SLC16A1, TARS1

Set: BRD-U33728988_-666_HT29_6.0_h_10.0_um
